Gene set: CRCGN016_MCF10A.WT.HP_24H:P01
Species: Homo sapiens
Database: Harmonizome dataset Carcinogenome Chemical Perturbation Carcinogenicity Signatures
Description: chlormadinone acetate 99.12 um perturbation at 24 h in MCF10A.WT.HP (Carcinogenome)
Set type: small molecule perturbation
Association: gene-small molecule perturbation associations by differential expression of gene following small molecule perturbation
Measurement: gene expression by L1000 assay

Increased expression (179):
S100A4, GLRX, EML3, ADGRE5, FCHO1, TIMM17B, GFOD1, PNKP, UGDH, MAPKAPK5, RAP1GAP, NUCB2, RPN1, H2BC12, COMP, MAPKBP1, SLC27A3, RTN2, DHRS2, LPGAT1, H2BC21, SKIC2, SLC2A6, RALA, CEBPD,
DNAJB2, H1-2, CPSF4, GAS6, IER3, WFS1, ABCB6, SQSTM1, H2AC19, DUSP4, REX1BD, APOE, MADD, SERHL2, CAPN10, TIMM22, RUSC2, WDTC1, GPR153, TCIRG1, PLA2G4B, SQOR, STX4, ST6GALNAC2, ANGPTL4,
SYNGAP1, GTPBP2, LYN, SAA4, SEPTIN5, VPS9D1, GARS1, TRIB3, KLHL9, DNAJC17, CACNB3, WDR44, CNPY3, FDFT1, PTK2B, KIFC3, EGF, PHF1, BCORL1, ABCC5, MSRA, H2BC9, LIN7B, ADAP1, SBDS,
TPPP3, BICRA, CRABP2, TPBG, WDR7, SUGP1, ELAVL3, C2CD2, ARHGAP22, EIF4G3, CTIF, MCTP1, PRSS22, CCDC92, TNFRSF25, MMP2, CUEDC1, GNB3, H2AC7, CSNK1E, MAP6D1, FURIN, BBLN, EVX1, FHL2,
UNC13A, ZFC3H1, GCHFR, KIF17, APBB1, PPP2R3B, LYPLA2, ABHD6, ABHD8, SLC35A1, SLC26A6, ARAP1, SLC2A10, ARL4C, EDEM1, MYBPH, WDR47, CNPY3-GNMT, IQSEC2, SIN3B, JMJD7, LRP10, GNE, SUGP2, SCAND1,
MAMLD1, CTSD, SOX13, ARL4D, PLCH2, H2BC4, ATOSB, MEST, PPIB, OXCT2, NRSN2, TPST2, PDE1B, NOS1AP, MMP17, CDCP1, CHRNB2, S1PR5, PRKCG, TMEM40, PYCARD, ELOVL6, RBM41, KCTD17, PNPLA3,
CSRP1, PPP1R13B, AMN, BEGAIN, NINL, TMEM184B, FBXO41, EPS8L1, OSBPL8, NACAD, MMP1, MAP2K1, VRTN, P3H3, KRT3, FBXL12, TMEM127, KLHDC2, TRPV6, YIPF3, ITIH1, FTCD, ACADVL, EMC10, H2AC4,
TCF20, ATG2A, B3GAT3, RUNDC3A

Decreased expression (250):
OXA1L, C1QBP, CD320, LDHD, NGRN, PSMG1, CCNB1, ADRB2, HSD17B11, MCM3, PRMT5, GFUS, OXCT1, NFIL3, CDK4, MRPL19, MRPS16, NLRP2B, GNPDA1, RPS5, APEX1, BZW2, SGK1, PCNA, DNAJA3,
TP53, UBE2C, HSPD1, RGS2, NSA2, FBL, GPR171, STMN1, SNX5, CRTAP, INTS3, POLE2, CCR7, SNRNP25, CDK1, COX15, PFAS, ELAVL1, CCNA2, AUH, FABP5, RPP40, EBNA1BP2, TENT5A, ALDH18A1,
CCT5, GABPA, TRAT1, SELL, LYSET, RAN, MCCC2, GTF3C4, ADNP, NUP133, MRPS27, CAPRIN1, RPS6KA3, SYPL1, CARMIL1, RGS1, ECD, ASF1A, TMEM230, NUP88, DNTTIP2, DCAF17, PDSS1, EIF5, KIF20A,
IKZF5, CLNS1A, DCTN4, SLC25A46, TAF9, DCTD, HNRNPK, SGCB, CNIH1, RRM1, CASC3, HAPSTR1, CLCN5, CIRBP, TSC22D3, HMG20B, NPM1, HADH, MAPKAPK3, LYRM4, UTRN, BEX3, FARS2, ANKFY1, LBR,
LCP2, MRPS33, S100B, MYBL2, SESN1, STX17, OSGEP, GNA13, FASTKD5, GET1, NDC1, EIF3I, TRDMT1, DET1, NOC3L, TMED10, TPX2, PMP2, UBE2E1, BTN3A3, UQCRFS1, TARBP1, CCT4, KIF2C, PIP5K1A,
RPS26, ADPRM, NUBP2, TIMM10B, BTN3A2, UQCC1, RAD51C, PALS1, NARS2, HNRNPF, NELFCD, RSU1, AK6, ERO1A, PAICS, TIMM23, SERBP1, CSE1L, PLK1, THRAP3, AURKB, PRMT1, ANAPC1, RHOA, EXOSC8,
EXD2, MTHFD1, MOCS2, IMPA1, NUP43, TLCD3A, TCTN3, AFF4, TTC31, UBR7, GATD3, CHPT1, COMMD10, IL16, ID3, GOLM1, POGK, TJP1, SEC11A, RPS6KA1, F2RL1, GLRX5, SRSF1, NUS1, EIF3E,
NUBPL, ELP3, HAX1, RRS1, LAX1, EIF2B1, TAB2, XPO7, PLAC8, OXSM, RNF34, MRPL39, DHFR, RPS8, MAP3K2, POLE3, NAP1L4, CRNKL1, RPS21, LAGE3, PRPF4, PSMA3, TMOD3, CD164, NCOA4,
NXT1, RPS27A, RPLP0, ERLIN1, RHOH, DARS2, ZNF274, SSBP1, CCNG1, NONO, CYCS, SIRPG, PIGK, PARP2, MCM4, PARN, NME4, BTNL8, EPRS1, HIPK3, RFC3, GTF2H1, G3BP1, EAPP, NOLC1,
NNT, CHRNA5, MRPL12, RBM14-RBM4, FOXJ3, CANX, SP140, MPHOSPH8, MCM10, TMEM168, ATP5PF, ZNF200, SNX3, CHEK1, PRCP, PEX12, RPL29, FIRRM, HEATR1, DBR1, HLTF, JAM2, SRSF3, TMA7, NCAPG2
